Gene set: Entecavir (monohydrate)_SW 1088
Species: Homo sapiens
Database: Harmonizome dataset Tahoe Therapeutics Tahoe 100M Perturbation Atlas
Description: Entecavir (monohydrate) perturbation in SW 1088 cell line (Tahoe Therapeutics)
Set type: drug perturbation
Association: gene-drug perturbation associations by differential expression of gene following drug perturbation
Measurement: gene expression by RNA-seq

Increased expression (100):
- IGFBP3 (insulin like growth factor binding protein 3)
- FN1 (fibronectin 1)
- CXCL8 (C-X-C motif chemokine ligand 8)
- ERRFI1 (ERBB receptor feedback inhibitor 1)
- TIMP3 (TIMP metallopeptidase inhibitor 3)
- CDH13 (cadherin 13)
- PHLDA1 (pleckstrin homology like domain family A member 1)
- COL6A3 (collagen type VI alpha 3 chain)
- TM4SF1 (transmembrane 4 L six family member 1)
- TRIO (trio Rho guanine nucleotide exchange factor)
- COL1A2 (collagen type I alpha 2 chain)
- PRSS23 (serine protease 23)
- LAMB3 (laminin subunit beta 3)
- FAM13A (family with sequence similarity 13 member A)
- LOX (lysyl oxidase)
- LOXL2 (lysyl oxidase like 2)
- GBE1 (1,4-alpha-glucan branching enzyme 1)
- VIM (vimentin)
- F3 (coagulation factor III, tissue factor)
- HYCC1 (hyccin PI4KA lipid kinase complex subunit 1)
- PLOD2 (procollagen-lysine,2-oxoglutarate 5-dioxygenase 2)
- TENT5A (terminal nucleotidyltransferase 5A)
- LDHA (lactate dehydrogenase A)
- NCOA3 (nuclear receptor coactivator 3)
- FNDC3B (fibronectin type III domain containing 3B)
- NRXN3 (neurexin 3)
- EFNA5 (ephrin A5)
- ENO1 (enolase 1)
- ROBO1 (roundabout guidance receptor 1)
- ASPH (aspartate beta-hydroxylase)
- DLG1 (discs large MAGUK scaffold protein 1)
- HMGA2 (high mobility group AT-hook 2)
- COL1A1 (collagen type I alpha 1 chain)
- FLNB (filamin B)
- RICTOR (RPTOR independent companion of MTOR complex 2)
- SERPINE1 (serpin family E member 1)
- CBFA2T2 (CBFA2/RUNX1 partner transcriptional co-repressor 2)
- SPAG9 (sperm associated antigen 9)
- HELZ (helicase with zinc finger)
- FTO (FTO alpha-ketoglutarate dependent dioxygenase)
- ATP13A3 (ATPase 13A3)
- CAP1 (cyclase associated actin cytoskeleton regulatory protein 1)
- PRELID2 (PRELI domain containing 2)
- ENO2 (enolase 2)
- STC1 (stanniocalcin 1)
- COL5A1 (collagen type V alpha 1 chain)
- NAMPT (nicotinamide phosphoribosyltransferase)
- ITGA2 (integrin subunit alpha 2)
- PSD3 (pleckstrin and Sec7 domain containing 3)
- SEMA5A (semaphorin 5A)
- BIRC3 (baculoviral IAP repeat containing 3)
- ERO1A (endoplasmic reticulum oxidoreductase 1 alpha)
- RUNX1 (RUNX family transcription factor 1)
- TNS3 (tensin 3)
- P4HA2 (prolyl 4-hydroxylase subunit alpha 2)
- EZR (ezrin)
- ASXL1 (ASXL transcriptional regulator 1)
- IL6 (interleukin 6)
- FTH1 (ferritin heavy chain 1)
- BABAM2 (BRISC and BRCA1 A complex member 2)
- PTGS2 (prostaglandin-endoperoxide synthase 2)
- ABLIM3 (actin binding LIM protein family member 3)
- SAMD4A (sterile alpha motif domain containing 4A)
- PTPRM (protein tyrosine phosphatase receptor type M)
- RAB1A (RAB1A, member RAS oncogene family)
- YWHAE (tyrosine 3-monooxygenase/tryptophan 5-monooxygenase activation protein epsilon)
- SMC4 (structural maintenance of chromosomes 4)
- KDM2A (lysine demethylase 2A)
- ITGA5 (integrin subunit alpha 5)
- FEZ2 (fasciculation and elongation protein zeta 2)
- KTN1 (kinectin 1)
- COL6A2 (collagen type VI alpha 2 chain)
- PDE4D (phosphodiesterase 4D)
- DHRSX (dehydrogenase/reductase X-linked)
- MLEC (malectin)
- LIMS1 (LIM zinc finger domain containing 1)
- ASAP1 (ArfGAP with SH3 domain, ankyrin repeat and PH domain 1)
- NUCB2 (nucleobindin 2)
- MAP4K4 (mitogen-activated protein kinase kinase kinase kinase 4)
- ANO6 (anoctamin 6)
- AHNAK (AHNAK nucleoprotein)
- ZNF638 (zinc finger protein 638)
- NUFIP2 (nuclear FMR1 interacting protein 2)
- MAP2K1 (mitogen-activated protein kinase kinase 1)
- ACTN1 (actinin alpha 1)
- TUBB (tubulin beta class I)
- SBF2 (SET binding factor 2)
- MTSS1 (MTSS I-BAR domain containing 1)
- UGCG (UDP-glucose ceramide glucosyltransferase)
- FBXL20 (F-box and leucine rich repeat protein 20)
- UTRN (utrophin)
- SFTPA2 (surfactant protein A2)
- SEPTIN9 (septin 9)
- APLP2 (amyloid beta precursor like protein 2)
- CBX5 (chromobox 5)
- C1D (C1D nuclear receptor corepressor)
- NEDD4 (NEDD4 E3 ubiquitin protein ligase)
- BMERB1 (bMERB domain containing 1)
- CD59 (CD59 molecule (CD59 blood group))
- SLC38A2 (solute carrier family 38 member 2)

Decreased expression (100):
- MT2A (metallothionein 2A)
- HLA-B (major histocompatibility complex, class I, B)
- B2M (beta-2-microglobulin)
- HSP90B1 (heat shock protein 90 beta family member 1)
- ANKRD17 (ankyrin repeat domain 17)
- IGFBP7 (insulin like growth factor binding protein 7)
- H3-3B (H3.3 histone B)
- COG5 (component of oligomeric golgi complex 5)
- RPS2 (ribosomal protein S2)
- CXCL3 (C-X-C motif chemokine ligand 3)
- TRA2A (transformer 2 alpha homolog)
- RNF24 (ring finger protein 24)
- ARL6IP1 (ARL6 interacting reticulophagy regulator 1)
- MATR3 (matrin 3)
- PDIA4 (protein disulfide isomerase family A member 4)
- ERC2 (ELKS/RAB6-interacting/CAST family member 2)
- COL6A1 (collagen type VI alpha 1 chain)
- CALD1 (caldesmon 1)
- RPL11 (ribosomal protein L11)
- HDLBP (high density lipoprotein binding protein)
- ZC3HAV1 (zinc finger CCCH-type containing, antiviral 1)
- STAT1 (signal transducer and activator of transcription 1)
- ZSWIM6 (zinc finger SWIM-type containing 6)
- AFF4 (ALF transcription elongation factor 4)
- TPM3 (tropomyosin 3)
- DPYD (dihydropyrimidine dehydrogenase)
- LAMB1 (laminin subunit beta 1)
- NDRG1 (N-myc downstream regulated 1)
- RPL26 (ribosomal protein L26)
- ELL2 (elongation factor for RNA polymerase II 2)
- FUS (FUS DNA/RNA binding protein)
- TNPO1 (transportin 1)
- HNRNPR (heterogeneous nuclear ribonucleoprotein R)
- SND1 (staphylococcal nuclease and tudor domain containing 1)
- EPS8 (EGFR pathway substrate 8, signaling adaptor)
- CSDE1 (cold shock domain containing E1)
- RINT1 (RAD50 interactor 1)
- TFG (trafficking from ER to golgi regulator)
- SETD5 (SET domain containing 5)
- TOP2B (DNA topoisomerase II beta)
- BTBD9 (BTB domain containing 9)
- RPL32 (ribosomal protein L32)
- ANLN (anillin, actin binding protein)
- ARRDC3 (arrestin domain containing 3)
- NPM1 (nucleophosmin 1)
- SMYD3 (SET and MYND domain containing 3)
- SRPK2 (SRSF protein kinase 2)
- SDC4 (syndecan 4)
- HIP1 (huntingtin interacting protein 1)
- RSRP1 (arginine and serine rich protein 1)
- HNRNPA2B1 (heterogeneous nuclear ribonucleoprotein A2/B1)
- PCCA (propionyl-CoA carboxylase subunit alpha)
- DHX29 (DExH-box helicase 29)
- CPEB4 (cytoplasmic polyadenylation element binding protein 4)
- SF3B1 (splicing factor 3b subunit 1)
- KIF5B (kinesin family member 5B)
- GFPT2 (glutamine--fructose-6-phosphate transaminase 2)
- ZNF292 (zinc finger protein 292)
- ANKIB1 (ankyrin repeat and IBR domain containing 1)
- RPL17-C18orf32 (RPL17-C18orf32 readthrough)
- WDR45B (WD repeat domain 45B)
- HNRNPC (heterogeneous nuclear ribonucleoprotein C)
- RYBP (RING1 and YY1 binding protein)
- FAM13B (family with sequence similarity 13 member B)
- PTN (pleiotrophin)
- PRPF40A (pre-mRNA processing factor 40A)
- KIF1B (kinesin family member 1B)
- GLG1 (golgi glycoprotein 1)
- NAALADL2 (N-acetylated alpha-linked acidic dipeptidase like 2)
- PTGES2 (prostaglandin E synthase 2)
- IARS1 (isoleucyl-tRNA synthetase 1)
- AP2B1 (adaptor related protein complex 2 subunit beta 1)
- MAP1B (microtubule associated protein 1B)
- MRTFA (myocardin related transcription factor A)
- APP (amyloid beta precursor protein)
- CHD9 (chromodomain helicase DNA binding protein 9)
- ANKRD11 (ankyrin repeat domain 11)
- PRIM2 (DNA primase subunit 2)
- PUM1 (pumilio RNA binding family member 1)
- RNF130 (ring finger protein 130)
- ANKRD33B (ankyrin repeat domain 33B)
- UBAP2 (ubiquitin associated protein 2)
- SUB1 (SUB1 regulator of transcription)
- ACTG1 (actin gamma 1)
- CKAP5 (cytoskeleton associated protein 5)
- CYP1B1 (cytochrome P450 family 1 subfamily B member 1)
- HSPA5 (heat shock protein family A (Hsp70) member 5)
- GOLGA4 (golgin A4)
- MXD1 (MAX dimerization protein 1)
- IFRD1 (interferon related developmental regulator 1)
- N4BP2L2 (NEDD4 binding protein 2 like 2)
- SCAF8 (SR-related CTD associated factor 8)
- NFAT5 (nuclear factor of activated T cells 5)
- WDPCP (WD repeat containing planar cell polarity effector)
- SFXN1 (sideroflexin 1)
- SPATS2 (spermatogenesis associated serine rich 2)
- PPP2CA (protein phosphatase 2 catalytic subunit alpha)
- TGFB1 (transforming growth factor beta 1)
- TAB2 (TGF-beta activated kinase 1 (MAP3K7) binding protein 2)
- TRIM23 (tripartite motif containing 23)
